Organism: Homo sapiens
Source: Enrichr library LINCS L1000 Chem Pert
Set type: genes differentially expressed after treatment with a drug or compound
Resource: https://clue.io/

Up-regulated or higher (38):
- ABCC4 (ATP binding cassette subfamily C member 4 (PEL blood group))
- ACSL1 (acyl-CoA synthetase long chain family member 1)
- ALCAM (activated leukocyte cell adhesion molecule)
- APOL1 (apolipoprotein L1)
- AQP1 (aquaporin 1 (Colton blood group))
- ASRGL1 (asparaginase and isoaspartyl peptidase 1)
- AURKA (aurora kinase A)
- BEX1 (brain expressed X-linked 1)
- CDK19 (cyclin dependent kinase 19)
- CKB (creatine kinase B)
- COL2A1 (collagen type II alpha 1 chain)
- CPE (carboxypeptidase E)
- ENPP2 (ectonucleotide pyrophosphatase/phosphodiesterase 2)
- ESR1 (estrogen receptor 1)
- FUCA1 (alpha-L-fucosidase 1)
- GLIPR1 (GLI pathogenesis related 1)
- GOLM1 (golgi membrane protein 1)
- GPC3 (glypican 3)
- GPNMB (glycoprotein nmb)
- GREB1 (growth regulating estrogen receptor binding 1)
- HSPA1A (heat shock protein family A (Hsp70) member 1A)
- HSPA8 (heat shock protein family A (Hsp70) member 8)
- ITPR1 (inositol 1,4,5-trisphosphate receptor type 1)
- JMJD6 (jumonji domain containing 6, arginine demethylase and lysine hydroxylase)
- LAPTM5 (lysosomal protein transmembrane 5)
- MAOA (monoamine oxidase A)
- ODC1 (ornithine decarboxylase 1)
- PDCD4 (programmed cell death 4)
- PPP3CA (protein phosphatase 3 catalytic subunit alpha)
- PRUNE2 (prune homolog 2 with BCH domain)
- PTPRN2 (protein tyrosine phosphatase receptor type N2)
- SELENOP (selenoprotein P)
- SERPINA3 (serpin family A member 3)
- SORD (sorbitol dehydrogenase)
- SRGN (serglycin)
- TARP (TCR gamma alternate reading frame protein)
- TOMM70 (translocase of outer mitochondrial membrane 70)
- TSC22D3 (TSC22 domain family member 3)

Down-regulated or lower (57):
ABCC3, ACOT9, AREG, ASPH, C1S, CD24, CDC42BPA, CHST2, CSTA, DUSP5, EIF5A, FCN1, FOSL1, FXYD6, G0S2, GATM, GYPC, HNRNPAB, IER3, IGHD, IGL, INHBA, ITGA6, KRT6B, MCM3,
MTERF3, NID1, NQO2, NRIP1, PCCB, PDGFRA, PHLDA1, PHLDA2, PLAT, PLAU, PLK2, PLS3, PLXNC1, PNP, QPCT, RAI14, S100A11, S100A9, SAMD4A, SDC1, SDC2, SET, SNAI2, SPRY2, STC1,
TGFB1I1, TM4SF1, TMEM176B, TOR1A, TPM1, TSPAN4, WNT5A

Gene list: LJP005 BT20 24H-NVP-AUY922-10
